Organism: Homo sapiens
Source: Enrichr library L1000 Kinase and GPCR Perturbations
Set type: genes differentially expressed after knockdown, knockout, mutation or overexpression of the named gene
Resource: https://clue.io/

Up-regulated or higher (300):
ACIN1, ACOX3, ADAM3A, ADCY8, ADGB, ADGRB3, AFDN, AGAP2, AGBL3, AGFG2, AKAP6, AKIRIN2-AS1, AP2S1, AP4E1, ARHGEF6, ART1, ART3, ASMT, ATG3, ATG7, ATP1B4, ATXN7L3B, B3GALT1, BAIAP2L2, BET1L,
BEX1, BMAL2, BRDT, BRINP2, BTF3P11, BTN2A1, C5AR2, CACNA1E, CACNA2D1, CALD1, CAPN11, CBR1, CCDC144A, CCDC57, CCR6, CD226, CDC7, CDH20, CDY1, CEP164, CFAP68, CHD1L, CHRNB3, CHRNB4, CLDN11,
COL19A1, CRACDL, CRYBA2, CTNND2, CYRIB, CZIB, DAB1, DBF4B, DDR1-DT, DDX4, DLD, DLG5, DLST, DNAH9, DOCK6, DOK2, DPF3, DRD3, EED, EFNA5, EGLN1, ELOA2, ELOVL4, EXOSC1, FAM13C,
FASTKD2, FBXO4, FLJ11292, FLT3, FN3K, FOXB1, FRAT2, FSTL4, FUT3, FZD9, GAN, GDPD5, GGA1, GIP, GJA4, GLRA3, GMFG, GNAT1, GNB1L, GNGT1, GP5, GPR22, GPR63, GRIP1, GRM7,
GRTP1, GSG1, H2BC21, H3-4, H3C8, HCN4, HCRTR1, HES2, HEXA, HNRNPA3P1, HOOK2, HOXC8, HOXD3, HRH4, HS3ST3B1, HTR7, HUNK, HUWE1, HYAL4, IFT38, IGHMBP2, IKZF2, IMPDH2, IMPG2, INTS13,
INTS3, ISOC1, ITGB1, KCNH6, KIF26B, KL, KLHDC8A, KLHL12, KNL1, KRT19P2, KRT35, LAMC3, LILRB2, LILRP2, LINC00588, LINC00837, LOC100127886, LOC100505960, LOC100507164, LOC157562, LOC1720, LOC257152, LOC399904, LOC57399, LRRN2,
MAGED2, MAGIX, MAP1LC3C, MAPK11, MBL1P, MBTD1, MCF2, MCF2L2, MFSD6, MGC13053, MLLT1, MLNR, MNX1, MORC1, MROH9, MRPL46, MTMR7, MUSK, MYCNOS, N4BP3, NAA40, NACA2, NAG18, NDUFA9, NDUFB6,
NEIL1, NEUROG2, NOL4, NPY2R, NRIP2, NRXN2, NTRK1, NXF2, OR10H1, OR7E19P, OR7E87P, OTUD7B, PAPOLB, PBOV1, PCDHA2, PCDHGA11, PCLO, PDC, PDE6C, PEX26, PHF3, PICK1, PITX3, PKD2L2, PLA2R1,
PLCH1, POLE2, POU1F1, POU3F3, POU4F3, PPARD, PPFIA3, PPIAL4A, PPY2P, PRO2964, PROX1, RAB9BP1, RAP1A, RAPSN, RBMXL2, RBMY2FP, RFPL1, RGS6, RIN3, RNF32, RPL10, RPL7, RTEL1, SCN11A, SCN2B,
SELL, SETBP1, SGSH, SHH, SIK2, SLC15A1, SLC2A11, SLC4A10, SLC7A10, SLITRK3, SMAD3, SMARCA1, SMG6, SPATA1, SPICE1, SPO11, ST3GAL6, ST7, ST8SIA2, ST8SIA3, ST8SIA5, STAMBPL1, STAT6, STK10, STK38,
SULT1E1, SUMO4, SYCE1L, TAS2R8, TAS2R9, TBX1, TBX6, TBXAS1, TEX12, TEX13A, TGFBRAP1, THAP9, TLL1, TLR2, TMEM121, TNFSF11, TNKS, TNNI3K, TP53I11, TRAPPC2L, TRIM46, TRMT44, TRPC5, TSBP1, TSSK1B,
TTC12, TTYH1, TUBB1, TXK, UBXN1, UQCRQ, USH2A, VHL, VPS39, WWP2, ZBTB33, ZFP2, ZNF214, ZNF227, ZNF343, ZNF355P, ZNF362, ZNF408, ZNF471, ZNF674, ZNF780B, ZNF80, ZNF81, ZNF821, ZXDB

Down-regulated or lower (300):
ABCA7, ABCD4, ACE2, ACVR1B, ADAMTS13, ADAMTS2, ADRA1A, AIMP1, AKAP7, ALKBH1, ALPP, AMMECR1, APH1B, AQP6, ASB1, ATN1, ATP2C2, AVPR1B, B3GNT4, BACH2, BCAP29, BCKDHB, BCL2L11, BCL9, BICRAL,
BMP7, BMP8A, BORCS6, BRD3OS, C9orf78, CALCB, CAMK2N1, CAMKK2, CCDC106, CCDC85B, CDH18, CDK18, CEACAM6, CERT1, CHRNB2, CHST11, CLN6, CLPP, CLPTM1, CLTB, COIL, COL5A2, COMMD4, COPB2, CPN1,
CPOX, CPTP, CRYAB, CRYGB, CTNS, CUBN, CYB5R1, CYP2A13, CYP2B6, DCAF10, DDX47, DHRS12, DICER1, DLGAP1, ECM2, EEF1A1, EFEMP2, EIF1B, EIF5A, ELK4, ENTREP3, EPHA1, EVPL, EXOC6B, EXOSC7,
F2RL3, FASTKD3, FCHSD2, FMO1, FPR1, GFI1B, GFOD2, GGPS1, GGTLC1, GID4, GOLGA2P5, GOLIM4, GPN1, GPR143, GPR171, GRM4, H1-5, H3C3, HDHD3, HERC3, HNF1B, HSPA12A, HSPH1, HYDIN, IKBKE,
IKZF5, IL36A, INTS12, INTS15, INVS, IQSEC1, JAK3, KAT8, KCNC2, KCNE1, KCNH4, KCNK10, KCTD15, KHK, KIF18A, KRT18, LAPTM4A, LEPROTL1, LGALS13, LIM2, LOC155060, LRRC41, LSG1, LTN1, MACROH2A2,
MAFK, MAN1A2, MAP2K2, MARS1, MBL2, MCMBP, MDH2, MECP2, MED13L, MGAT5, MICU2, MID1, MRM1, MSRB2, MT1X, MT2A, MTMR14, MTMR4, MTO1, MTR, MYO19, MYO7B, NAA80, NT5C2, NUDT13,
NUP188, NUP37, OR12D2, ORC4, OTOF, P2RY1, P2RY13, P2RY6, PAGR1, PCDHB11, PER1, PER2, PES1, PFKFB4, PFN1, PHOX2A, PIK3R4, PKD2L1, PKP4, PMAIP1, PML, PMS2P1, POLR1E, POLR2D, POMGNT1,
PPM1B, PRKAB1, PRLH, PROS1, PRPF38B, PTPN9, QTRT2, RAB17, RABIF, RAD51D, RAP2B, RARRES2, RASSF7, RBM48, RBP1, RIPK1, RMDN3, RNF111, RNF138, RNF220, RNFT1, ROBO4, RPA4, RPL13A, RPL15,
RPL19, RPL28, RPL29, RPL37, RPL7A, RPN1, RPS12, RPS15, RPS24, RPS6KA4, RPSA, RRP1B, SBSPON, SCN1B, SDF2L1, SEMA4D, SFT2D2, SGTA, SHBG, SIX3, SLC12A8, SLC16A7, SLC1A1, SLC22A6, SLC25A14,
SLC25A16, SLC27A2, SLC27A5, SLC33A1, SLC35D1, SLC38A12, SLC38A2, SLC61A1, SLC6A13, SLC9A5, SLCO1B3, SMAD4, SMAD6, SMC2, SMC5, SMS, SMYD5, SOS2, SP2, SPAG7, SRSF10, SRY, STAG2, STAT2, STUB1,
STYK1, SVEP1, SYNGR3, SZRD1, TACO1, TBX19, TCP10L3, TDRD3, TFEB, TFIP11, TGM4, THAP1, THAP11, THOC7, TMEM238L, TMEM243, TNFRSF21, TOLLIP, TOR1A, TPRA1, TRIB3, TRIM5, TSHZ2, TSN, TUBA3D,
TXNL1, TYW1, TYW2, UBAC1, UNC5C, URM1, USP1, USP19, VAMP5, VPS26C, VSTM4, VWA7, XPOT, YY1, ZBP1, ZC3H13, ZCCHC8, ZDHHC3, ZDHHC8BP, ZFYVE26, ZMYM4, ZNF106, ZNF174, ZNF33B, ZNF473

Gene set: CDK10 knockdown 96h HEPG2
